Organism: Homo sapiens
Source: Harmonizome dataset NIBR DRUG-seq U2OS MoA Box Gene Expression Profiles
Set type: drug perturbation
Association: gene-drug perturbation associations by differential expression of gene following drug perturbation
Measurement: gene expression by RNA-seq

Increased expression (13):
- PFN1 (profilin 1)
- SNU13 (small nuclear ribonucleoprotein 13)
- RHOG (ras homolog family member G)
- KRT81 (keratin 81)
- FAU (FAU ubiquitin like and ribosomal protein S30 fusion)
- HSP90AB1 (heat shock protein 90 alpha family class B member 1)
- PPIAP39 (peptidylprolyl isomerase A pseudogene 39)
- GNAS (GNAS complex locus)
- RPS13 (ribosomal protein S13)
- C19orf33 (chromosome 19 open reading frame 33)
- CIAO2B (cytosolic iron-sulfur assembly component 2B)
- RPL38 (ribosomal protein L38)
- TAGLN (transgelin)

Decreased expression (5):
DHRS2, MYL6, NES, MAGED1, CCDC167

Set: AB-23-UX23_0.1uM
Dose=0.1uM, 2-Hydroxy-5-[2-[[2-hydroxy-3-[4-[1-methyl-4-(trifluoromethyl)imidazol-2-yl]phenoxy]propyl]amino]ethoxy]benzamide, ADRB1 antagonist targeting ADRB1 (Novartis, 2685)
Link: https://pubchem.ncbi.nlm.nih.gov/compound/2685
